Organism: Homo sapiens
Source: Harmonizome dataset NIBR DRUG-seq U2OS MoA Box Gene Expression Profiles
Set type: drug perturbation
Association: gene-drug perturbation associations by differential expression of gene following drug perturbation
Measurement: gene expression by RNA-seq

Increased expression (64):
TIMM8B MYL2 NUDC NDUFA11 RUVBL2 ATOX1 HSPB1 TNNT1 VAPA RPL28 FKBP1A STOML2 APRT RPS5 MYL6 MRPL37 LGALS1 TIMM17B KRT17 NUCB2 POLR2F TAGLN RPS15 KRT81 NDUFB10
NDUFV3 NT5C YIF1A SNRPD2 LSM7 COX8A YBX1 RPL37A ZNRD2 PSMB3 MVP TM4SF1 IFITM3 RPL18A VPS35L RANBP1 RPS9 IDH3G RPLP2 GAST KRT8 FAU S100A6 NDUFA13 ATP5F1D
BLVRB NAA10 HDGF THOC6 TNNI3 CALU SF3B2 UNC13D RPL18 SNX8 SDC4 CCND3 PPDPF CSNK2B

Decreased expression (71):
- DHRS2 (dehydrogenase/reductase 2)
- HNRNPDL (heterogeneous nuclear ribonucleoprotein D like)
- ACTG1 (actin gamma 1)
- MAP2K1 (mitogen-activated protein kinase kinase 1)
- CDC6 (cell division cycle 6)
- ZNF599 (zinc finger protein 599)
- LUC7L3 (LUC7 like 3 pre-mRNA splicing factor)
- PPIF (peptidylprolyl isomerase F)
- ID1 (inhibitor of DNA binding 1)
- HLA-C (major histocompatibility complex, class I, C)
- BUB1B (BUB1 mitotic checkpoint serine/threonine kinase B)
- OXSR1 (oxidative stress responsive kinase 1)
- TMED9 (transmembrane p24 trafficking protein 9)
- APMAP (adipocyte plasma membrane associated protein)
- CDC50A (cell division cycle 50 P4-ATPase accessory subunit A)
- UBQLN1 (ubiquilin 1)
- ACTN1 (actinin alpha 1)
- HSPB8 (heat shock protein family B (small) member 8)
- MCM3 (minichromosome maintenance complex component 3)
- KHDRBS3 (KH RNA binding domain containing, signal transduction associated 3)
- NPEPPS (aminopeptidase puromycin sensitive)
- SMG1 (SMG1 nonsense mediated mRNA decay associated PI3K related kinase)
- PPP4R3A (protein phosphatase 4 regulatory subunit 3A)
- RPS20 (ribosomal protein S20)
- APEX1 (apurinic/apyrimidinic endodeoxyribonuclease 1)
- SRPK1 (SRSF protein kinase 1)
- UQCRFS1 (ubiquinol-cytochrome c reductase, Rieske iron-sulfur polypeptide 1)
- CCN2 (cellular communication network factor 2)
- UBE2B (ubiquitin conjugating enzyme E2 B)
- YME1L1 (YME1 like 1 ATPase)
- DCAF16 (DDB1 and CUL4 associated factor 16)
- HIF1A (hypoxia inducible factor 1 subunit alpha)
- PSMD9 (proteasome 26S subunit, non-ATPase 9)
- ATP6AP1 (ATPase H+ transporting accessory protein 1)
- GLYAT (glycine-N-acyltransferase)
- RNF19B (ring finger protein 19B)
- NCOR1 (nuclear receptor corepressor 1)
- MED21 (mediator complex subunit 21)
- KIAA1191 (KIAA1191)
- TRAF3 (TNF receptor associated factor 3)
- ELAVL1 (ELAV like RNA binding protein 1)
- MTHFD1 (methylenetetrahydrofolate dehydrogenase, cyclohydrolase and formyltetrahydrofolate synthetase 1)
- MANF (mesencephalic astrocyte derived neurotrophic factor)
- WTAP (WT1 associated protein)
- GPR107 (G protein-coupled receptor 107)
- CAMK2N1 (calcium/calmodulin dependent protein kinase II inhibitor 1)
- HNRNPAB (heterogeneous nuclear ribonucleoprotein A/B)
- CCDC43 (coiled-coil domain containing 43)
- POTEF (POTE ankyrin domain family member F)
- LTAP1 (lipid transport auxiliary protein 1)
- HLA-B (major histocompatibility complex, class I, B)
- EIF3I (eukaryotic translation initiation factor 3 subunit I)
- PCID2 (PCI domain containing 2)
- PCBP1 (poly(rC) binding protein 1)
- OCIAD1 (OCIA domain containing 1)
- PSEN1 (presenilin 1)
- SARAF (store-operated calcium entry associated regulatory factor)
- SPARC (secreted protein acidic and cysteine rich)
- CTNNA1 (catenin alpha 1)
- DPP3 (dipeptidyl peptidase 3)
- ST13 (ST13 Hsp70 interacting protein)
- MAPK1IP1L (mitogen-activated protein kinase 1 interacting protein 1 like)
- TXNRD1 (thioredoxin reductase 1)
- OIP5 (Opa interacting protein 5)
- NDN (necdin, MAGE family member)
- ARPC1A (actin related protein 2/3 complex subunit 1A)
- SELENOS (selenoprotein S)
- PMEPA1 (prostate transmembrane protein, androgen induced 1)
- SBDS (SBDS ribosome maturation factor)
- DGUOK (deoxyguanosine kinase)
- ATP6V1D (ATPase H+ transporting V1 subunit D)

Gene list: AC-31-PL89_0.1uM
Dose=0.1uM, Mycophenolic Acid, IMPDH inhibitor;Inosine 5'-Monophosphate Dehydrogenase (IMPDH) Inhibitors;antiviral;Immunosuppressant targeting IMPDH1, IMPDH2 (Novartis, 446541)
Link: https://pubchem.ncbi.nlm.nih.gov/compound/446541
